Perturbed factor: SOX9 (DataSet_03_248)
Organism: Homo sapiens
Source: KnockTF
Method: differential expression after knockdown or knockout of a transcription factor or cofactor; direction is not given

Most changed genes, in the source's order (500):
TXNIP, ARRDC4, ASNS, SMC1B, MKX, TSC22D3, NIBAN1, SPINK1, DKK1, LGSN, ETNPPL, AMDHD1, RSPO3, PCK2, CLDN7, DDIT3, SERPINI1, CBS, ZMAT1, PCSK1, LOC220930, HSPA8, INHBE, ADSS1, GKN1,
HSPA1B, PSAT1, NFIL3, CTH, HSP90AA1, LDHC, SNHG32, FGF12, AARS1, H1-0, EMP3, C1RL, EBI3, SPINK6, SORBS2, GPRC5A, YPEL5, DNAJA1, IGSF5, SNHG1, FBXO32, ARG2, TUBB2A, KRT8, AP1M2,
NPHS1, H2AC6, TRNP1, RMI2, VIT, UBASH3B, ACTR3C, F8, PHGDH, ZFAND1, NUPR1, SPAG4, STC2, ACSM3, MXI1, FGFBP1, PPP1R3C, HSPA1A, NMRK1, CEBPG, CA9, PPP1R36, AK7, ERRFI1, DDX39A,
RBP4, PHLDA2, SNAI2, PHLDB2, SNRNP25, CFD, SLFN5, HGD, ZBED8, DBP, BNIP3L, KLHL24, POP1, KLF10, SLC12A1, RARRES2, CARS1, GFPT1, PRIMPOL, RNASE4, TUBB3, MORC4, ZC3H6, ISG20, RPS14,
KRCC1, EPB41L4A-AS1, H2AC11, RNF19A, CGA, HILPDA, PDK4, ARRDC3, ACSF2, ZNF449, BHLHE40, ATP6AP1L, IGFBP6, SESN2, KIF20A, SLC16A4, SAPCD2, C5, CLK1, CHMP1B, PTP4A1, MRPL27, C12orf75, NBR2, IDNK,
XBP1, DDIT4, HMGCL, LPL, AVEN, JMY, SHMT2, PRR5L, WDR54, NUDT13, H2BC5, TWIST1, IFRD1, TCEA1, FOXD1, MSLN, LYRM9, TFPI2, NUDC, PCYOX1L, TMEM158, TNFRSF12A, VCP, TOM1L1, LAMA1,
LOC100127888, HSP90AA4P, CREBRF, GAL, APOBEC3B, AURKAIP1, MATK, TNNT2, PDK1, AMY2B, SRM, SPOCK1, RNF182, IGIP, TUBA4A, P4HA3, ECM2, NCLN, RGS2, PCK1, ALYREF, SPX, PER3, TUBE1, MATN2,
RGCC, FTSJ3, KLHDC4, ULBP1, DPH5, CTBS, FZD10, DYNC2H1, SAT1, ZDBF2, SACK1H, TRIB3, TRAPPC6B, ODAD2, ZNF469, JPT1, CEBPB, CFAP96, SPHK1, NUDT6, ANKRA2, GDF15, COL4A3, ATP1B3, DNAJB9,
NSDHL, PRSS16, COL15A1, PMF1, PAN2, MSRB1, CBX4, SLC25A36, ANAPC15, ARHGDIB, TGFB1I1, TIGD1, GPR160, HSPH1, CD83, MTHFD2, IL20RB, GPT2, IRF7, LYPLAL1, RAB33B, PLSCR4, ALPI, MARCKS, TCF12,
PFN1, ZFP90, FBXO9, FLYWCH2, CEP19, SCAPER, DRAM2, BRI3BP, RGS5, TUBB2B, SRSF3, OXR1, KLHDC2, ZNF558, RFXAP, IL1A, HPD, ATP6V0E1, GJB5, SH3YL1, PHB1, TLCD1, LOC729678, WDSUB1, STS,
MANBA, PMAIP1, TBC1D5, PLEKHG1, TRIM28, GPCPD1, KLF4, SLC35E2B, ADI1, TTC33, KDM3A, SH3BP5, SCAMP1, KLHDC9, ACTC1, RBPMS2, MEX3C, PIM1, ARL6IP6, PRKD1, SV2B, SKAP2, SMIM14, EFNA1, LINC00526,
ENDOG, SOX9, H2AJ, DPY19L4, SPAG5, TRIM45, PTGES, SMARCA4, BBS12, HERPUD1, DORIP1, TRAPPC6A, PDLIM3, SRRT, POLE4, CELF5, TBCK, PA2G4, FSCN1, FAM149B1, SLC38A2, CREB5, RWDD2A, ZNF277, GCLC,
SESN3, C9orf72, TMEM135, ETHE1, SNORA6, SLC2A13, POFUT4, PSMD1, HSPB1, LRP8, SCAND3, EBP, MYL9, TUBB4B, ATAD3B, GBP3, SIX4, ASZ1, FOSL1, TSEN15, ARIH2OS, ACAT2, SNORD17, BMP4, TBC1D2,
PTPN12, ANG, RIOX1, HARS1, CENPW, HES4, NDRG1, HLTF, EIF4G1, GJB3, CPM, SFPQ, CCND1, S100P, STX16, PHTF1, ZBTB25, BBS10, EFCAB7, SARS1, ZC3H8, GTF3C6, AGMAT, GRTP1, TUBA1C,
MIR22HG, LDAH, USP40, CCNF, NT5DC2, TRIM47, SNHG8, MBNL2, HMGB3, NOP56, PYROXD1, TBL3, EFHC1, SURF6, CSGALNACT2, FNDC3A, CHAC2, GEMIN6, RIOK3, PTN, PCDH7, MICA, CPS1, DUS4L, C12orf76,
SERPINH1, DNAI4, TRIM16, TMEM209, PRAME, CDC42EP3, EIF1, NEU1, SIAH1, GCNT3, PLK2, USH1C, XPR1, RPL27A, NOP2, ATP6V0D1, KLF11, ZDHHC2, BHLHE41, TRIM2, MARS1, ATG4C, NUP188, FAM220A, AGTPBP1,
SHOC2, TPD52L1, SURF2, HBP1, BBS2, CCT3, ATAD3A, RNF41, DDX6, TUBB, ARL13B, NECTIN2, HCP5, TFR2, CENPV, BIVM, DDX60, PRELID3B, ZNF548, SERPINE1, SLC36A4, TANC1, CLIC4, POT1, OTUD1,
SPIN3, UCA1, SRSF7, SFN, IFNGR1, ZNF341, PTPRH, GCAT, PI3, STIP1, DLGAP5, S100A2, SLC4A7, CCN3, TTC12, GMPR2, RASA4, WDR41, DAP, RNF150, PRIM1, XPOT, GOLGA8A, S100A10, HORMAD1,
GARS1, ELAPOR1, ZCCHC17, CASP9, ABCF1, PCDHB14, TMEM116, GDAP1, FBXO6, DCTPP1, MRPS2, ACBD4, GCSH, H2AC25, HSPA2, PHOSPHO2, GKN2, PIP5K1B, RSL24D1, SMOC1, ZNF331, IQCB1, LMNB1, TOMM40, PSMA4,
AHSA1, ACTG1, OVGP1, SRP9, ANOS1, CLEC2D, SEPSECS, ATF5, GOLM2, RBX1, KCTD18, BMP6, YPEL3, TBC1D8B, THOP1, RHEBL1, BCL2L12, ALDOC, GXYLT2, IRAK4, TANK, ZNF664, CALCOCO2, LDAF1, CCL2
